Gene set: AE-57-PS55_0.01uM
Species: Homo sapiens
Database: Harmonizome dataset NIBR DRUG-seq U2OS MoA Box Gene Expression Profiles
Description: Dose=0.01uM, 4-[[2-[[(1S,2R)-2-hydroxycyclohexyl]amino]-1,3-benzothiazol-6-yl]oxy]-N-methylpyridine-2-carboxamide, CSF1R gene antagonist targeting CSF1R (Novartis, 57725443)
Link: https://pubchem.ncbi.nlm.nih.gov/compound/57725443
Set type: drug perturbation
Association: gene-drug perturbation associations by differential expression of gene following drug perturbation
Measurement: gene expression by RNA-seq

Increased expression (3):
- JPT1 (Jupiter microtubule associated homolog 1)
- PPDPF (pancreatic progenitor cell differentiation and proliferation factor)
- RPS9 (ribosomal protein S9)
